Organism: Homo sapiens
Source: Harmonizome dataset NIBR DRUG-seq U2OS MoA Box Gene Expression Profiles
Set type: drug perturbation
Association: gene-drug perturbation associations by differential expression of gene following drug perturbation
Measurement: gene expression by RNA-seq

Decreased expression (20):
WWC1, PPP2R5E, GRID1, GLCE, VMA22, USP24, CAB39, SRSF8, TMEM39A, PDSS1, ADO, DCUN1D4, RINT1, CORO2A, ZNF791, CLASRP, PHKB, ZNF512, CCDC152, IFT38

Gene set: AA-01-JO26_10uM
Dose=10uM, Purine-Nucleoside Phosphorylase Inhibitors targeting PNP (Novartis, 3035609)
Link: https://pubchem.ncbi.nlm.nih.gov/compound/3035609
